Organism: Mus musculus
Source: Enrichr library RNA-Seq Disease Gene and Drug Signatures from GEO
Set type: genes differentially expressed between conditions of a GEO RNA-seq study
Resource: http://www.ncbi.nlm.nih.gov/geo/

Up-regulated or higher (499):
Cx3cl1, Sorl1, Dhrs1, Coro1b, Als2, Cda, Aldoa, Slc60a1, Defa21, Akt1, Mptx2, Ckmt1, Paics, Fcgbp, Gm12671, Kctd12, Dennd4c, Rpl10a, Cd177, Reg1, Slk, Arid1a, Tmprss2, G6pdx, Gsdmc2,
Stard10, Fndc3a, Gata5, St3gal4, Cmtm4, mt-Nd4l, Golph3, Lima1, Reg3g, Nnt, Gpx2, Slc36a1, Clca1, Smpdl3a, Itpr3, Fasn, Duox2, Lrg1, Rps2, Apoc2, Lgals9, Ano1, Mt1, Defa23, Sox9,
Atp5f1d, Defa22, Huwe1, Hid1, Lars2, Ddr1, Pmm1, Gsr, Sec16a, St6galnac6, Oxct1, Tet3, Mlec, Chchd10, Klf5, Nt5e, Cyc1, Mki67, Slc40a1, Cycs, Slc7a8, B3galt5, Fam234a, Esrra, Chpt1,
Slc15a1, Cdc50b, Eif4g1, Neurl3, Col9a3, Naaa, Midn, Atp5f1a, Tff3, Abcc2, Sord, Slc35h1, Slc2a5, Ogt, Hck, Mme, Hagh, Fermt1, Muc2, B4galt5, Rps16-ps2, mt-Co1, Pla2g4c, Plac8, Cpt1a,
Elf3, Slc28a1, Glce, Spink1, Gpd2, Gne, Pde2a, Dsg2, Parp14, Trpm5, Miga1, Tnpo1, Gsdmc3, Sdha, Bcl3, Cd55, Tnfrsf21, Uqcrfs1, Slc28a2, Pebp1, Slc5a1, Rab3d, Vars1, Ago2, Slc12a8,
Egln3, Slc4a7, Etl4, Pcx, Defa42, Kdm2a, Asah2, Zfpm1, Abcc3, Mbnl2, Sulf2, Id3, mt-Nd1, Igkv4-86, Fmo5, Psmb10, Cox5b, Mdh2, Celsr1, Acat1, Gsdmc4, Dmbt1, Cpe, Got1, Slc16a10,
Prpf8, Cox6b1, Tifa, Zfp704, Son, Bltp2, Ckb, Uba52rt, Cbx5, Kcnj16, Wdfy1, Clca4b, Trf, Ace, Shroom3, Atp5f1b, Kmt2c, Slc2a2, Itln1, Dbp, Coxfa4l3, Mcpt2, Myc, mt-Co3, Dgkd,
Gucy2c, Igkv8-24, Epb41l3, Defa3, Fhl1, Atp8b1, GM15662, Casp3, Dtx3l, Ube4b, Mdh1, Cpne3, Tjp3, Ndufs1, Rnf44, Defa37, Cps1, Rnf186, Sppl2a, Cox7a2, Mttp, Slc6a14, Defa34, Cfi, Srrm2,
Slc16a1, Gpx1, Sfpq, Reg3b, Apoa4, Flnb, Plec, Kdm5c, Fryl, Pdha1, Defa32, Ptbp1, B4galnt2, Prom1, Gk, Idh3b, Id1, Bpnt1, Gsto1, Ociad2, Klk1, Pigr, Mxd1, mt-Cytb, Trak1,
Hsph1, Lpgat1, Ppp1r15b, Tgm2, Ddx6, Defa17, Bche, Adh1, Lgr4, Mcpt1, Galnt2, Gpd1, Mmp15, Gm10053, Saa1, Sema4g, Clcn2, Stxbp1, Sft2d2, Samd9l, AY761184, Tnfrsf19, Acsf2, B3gnt7, Lypd8l,
Reg4, Atp5mc1, Muc4, Hipk2, 2010003K11Rik, St3gal6, Cnot1, Tagln2, Sis, Gtf3c1, Cystm1, Defa24, Tgfbi, Prrc2c, Fbln1, Spp1, Dhx9, Sptbn1, Sh3bgrl2, Hspd1, Cldn15, Endod1, Ifit1bl1, Thbs1, Fer1l6,
Ldha, Dync1h1, Tfip11, mt-Nd5, Sort1, Hsp90ab1, Fam120a, Avil, Gkn1, Lpcat3, mt-Nd2, Uqcrc1, Fn1, Calm2, Chp2, Gvin5, Ang4, Gda, Nhsl1, Fabp1, Slc31a1, Sh2d6, Ahcyl2, Trrap, Gm9625,
Txn1, Ggh, Hkdc1, Golgb1, Adcy6, Defa43, Slc9a3, Mptx1, Mgam, Ndufv1, Pabpc1, Sval1, Rpl18, Defa38, Mlph, Tm6sf2, Cftr, Srcap, Lrig1, Slc25a5, Ddb1, Acsl5, Mknk2, Lypd8, Mtus1,
Ighv3-6, Tm4sf20, Myo6, Ca4, Acp5, Scin, Idh3a, Sox4, Gata4, Lgals3bp, Tspan15, Ifi27l2b, Camk1d, Fos, Golm1, Hcfc1, Cbr1, Gm8730, Cers6, Ucp2, Mgam2-ps, Pklr, Tra2a, Rab15, Bdh1,
Cox8a, Ero1a, Bpifb1, Pdxdc1, Smpd3, Ca2, Sdhd, Nr1d1, Chdh, Clcn3, Clmn, Dynlt1b, Tgoln1, Spen, Nedd4, Pde3a, Plxnb2, Cs, Rfk, Pnliprp2, Enpp3, Ugt1a7c, Ak3, Apol10a, Gsn,
Tmprss4, Pgd, Ephb3, Acot11, Prap1, Rnasel, Zbtb7a, Capn13, Zfp36l2, Atp1a1, Adgrg1, AU040320, Zyx, Dnase1, Ftl1, Clca3b, Lbh, Aco2, Hgfac, Raph1, Clps, Defa33, mt-Atp6, Ugdh, Vipr1,
Gpi1, Il33, Anxa7, Cdh1, Hmgcs2, Ighv7-3, mt-Co2, Hspa8, Mecom, Ogdh, Pdia6, Muc3a, Slc25a39, Sdhc, Gcnt3, Duoxa2, Ern2, Top2a, mt-Atp8, Cdh17, Ctsl, Pcdh1, Papss2, Kcnj2, Iqgap2,
Unc5cl, Tns3, Hook1, Hspa5, Slc1a1, Atp5po, Acss1, Prdx1, Atp5pb, Spink4, Sri, Gvin-ps3, Tmsb10, Eef2, Myadm, Lrrc59, Rbp2, Aldob, Galnt10, Pcsk6, Kitl, Gsdmcl2, Pabpc4, Foxa3, Sdhb,
Azin1, Gvin1, Ptprf, mt-Nd4, Anxa10, Hif1a, Cyb5b, Tgm3, Atp2a3, Rnf213, Atp10b, Hsp90aa1, Igsf9, mt-Nd3, Gna11, Epha2, Slc25a3, Slc12a2, Kcnq1, Pgm2l1, Cox6a1, Prkg2, Me1, Creb3l2, Slc4a2,
Alcam, Rep15, Rsrp1, Iqgap1, Lct, Atp5mc3, Srp54b, Gpa33, Ep300, Prrc2a, Cox4i1, Defa20, Slc26a6, Myh9, Atp1b1, Ppp1r1b, Gm10359, Fut2, Dennd11, Fat1, Samd8, Sipa1l3, Dbi, Lrp5

Down-regulated or lower (498):
Ces2e, Defa5, Xpnpep1, Cyp3a13, Hmgcr, Actb, Gm14226, Sh3glb1, Eps8, Pdgfra, Krt18, Ifitm2, Ly6d, Erbb3, Sqle, Ereg, Dpep1, Bkgd, Ywhaz, Tuba1a, Ifitm1, Gm10275, Gm29216, Scp2, Chmp2b,
Rpl34, Neu1, Mapk6, Tpm1, Plb1, Eps8l3, Rpl26, Aldh2, Ifitm3, Tmbim6, Ywhab, Slc51b, Atp6-ps, Igkc, Cap1, Pepd, Smim24, Eeig1, Lgmn, Sdf4, Igkv6-23, Marcksl1, Scd1, Myo1a, Tpt1,
Ifngr1, Lyz1, Noct, Rpl10a-ps1, Gkn3, Sprr2a1, Ccl25, Glrx, Fth1, Slc7a15, Gls, Ahnak, Pla2g2f, Tcf4, Sgk1, Lgals2, Krt19, Lamb3, Ceacam1, Selenop, Lss, Mgat4b, Prss23, Rdh9, Rpl10,
Igfbp7, H2az1, Pdia3, Apoa1, Abcd3, Rac1, Tmem176a, Asb4, Edem1, Cnbp, Btg1, Sephs2, Eif4a1, Rps25, Rpl21, Ctsb, Plscr1, Rorc, Slc34a2, Ide, Bst1, Cast, Calr, Dpyd, Misp,
Chd9, Ppp1cb, Aldh1a1, Ipmk, Zg16, Idi1, Ubb, Ctss, Rhoa, Nkd1, Pdzk1, Clu, Msmo1, Rps3, F11r, Sprr2a3, Guca2a, Lmo7, Itpk1, Spint2, Gal3st2b, Itprid2, Calm1, Acox1, Cmpk1,
Efhd2, Crip1, Ighg1, Psap, Ptma, Cndp2, Arf1, Lama3, Serinc3, F3, Rnf149, Chp1, Serpinb6a, Sqstm1, Prss30, Wdr1, Aoc1, Rack1, Me2, Eef1a1, Prl2c2, Maoa, Lyz2, Krt20, Muc13,
Actg1, Scd2, Mep1a, Gng12, Coro1c, Myo5b, Ugt2b34, Gm28661, Ly6e, Cyp4f14, Col1a1, Rps3a1, H2-Aa, Erbin, Phgr1, Ces2c, Hnrnpa2b1, Naca, Hsd17b11, Acsl3, Ezr, mt-Nd6, Htra1, Sectm1b, Apoc3,
Nr3c1, Cd74, Dstn, Tspan3, Hexb, Epcam, Ddx3x, Rpl13a, Aldh1b1, Gars1, Oat, Casp8, Serpinb1a, Igfbp4, Myo15b, Krt8, Pkm, Hnrnpf, Defa2, Gsdme, Stard4, Tmem176b, Naaladl1, RP24-560O24, Hbb-bs,
Kctd10, Cyp2b10, Sypl1, Aldh9a1, Pls3, Actg2, Stk25, Slc6a20a, Pttg1ip, Slc25a24, Ccni, Stk17b, Flna, Cldn2, Mapk1, Pls1, Rpl7, Dcn, Mvp, Ephx2, Ly6m, Abcg2, Rpl17, Lasp1, Ubc,
Actn4, Rnf152, Cdc42, Slc38a4, Hba-a1, Cldn4, Stra6, Itm2b, Pmaip1, Fabp6, Abca1, Igkv5-48, Srsf5, Ctsd, Rgs5, S100a10, Spock2, Pgrmc1, Plat, Tmcc3, Specc1l, Slc35f5, Anxa13, Galnt1, Defa29,
Gdpd1, Sparcl1, Grem1, Ddah1, Kif5b, Jchain, Hmgcs1, Cdhr2, Gprc5a, H2-D1, Mep1b, Rps14, Dnpep, Ighv1-64, Slc6a6, Gfpt1, Ywhah, S100a6, Actr3, Cfl1, Klf3, Myo7b, Srsf3, Tmem236, Eif1,
Lypla1, Fstl1, Tmigd1, Sprr2a2, Tfrc, Nbl1, Antxr2, Cyb5a, Laptm4a, Muc17, Clec2e, Nr1h4, Col3a1, Tfcp2l1, H2-Ab1, Cyp51, 2200002D01Rik, Vil1, Ces2a, Agpat2, Bgn, Ifrd1, Adamdec1, Sdc1, Pank3,
Ctdsp2, Cyp4v3, Rpl32, B2m, Rps6-ps4, Mall, Pitpna, Xpnpep2, Nucb1, Cubn, Abhd2, Slc25a37, Hnrnpk, Akr1b7, Gdi2, Tubb4b, Cat, Ppp1r2, Serping1, Rtn4, Slc51a, Ywhae, Tmsb4x, Gpcpd1, Ctse,
Rhob, Cyp3a25, Krt23, Cldn7, Atp2b1, Hba-a2, Ada, Por, Mcl1, Rpl39, Slc30a4, Klf6, Cdhr5, Hsd17b4, Suox, Ndrg1, Tmem59, Tmc5, Itm2c, Btf3, Coro2a, Prkar1a, Sult1d1, H3f3a, Glud1,
Hadh, Rps6, Fabp2, Btnl6, Pgk1, Xbp1, Ctnna1, Mrfap1, Tpm3, Mgat4a, Gsta1, Fdps, Rps4x, Apoe, Rps18, Mboat1, Arhgdia, Enpep, Ace2, Akr1c19, Hnf4a, Slc35g1, Igha, Defa30, Rps11,
Nherf1, Aplp2, Slc44a1, Dhcr24, Akr1c13, Tpt1-ps3, Slc13a2, Gm21092, Clec2h, Mcfd2, Fdft1, Malrd1, Dazap2, Igkv1-110, Defa35, Anxa1, Capza2, Mgst1, Rps24, Wsb2, Txnip, Eps8l2, Tm4sf4, Gsdmd, Actr2,
Itgb1, Skp1, Anpep, Mmp10, Cdc42se2, Aqp1, Il1rl1, Slc23a4, Agr2, Minpp1, Chmp4b, Gpx3, Slc6a19, Morf4l1, Naip5, Vat1, Gm15500, Myh14, Fkbp5, Enpp7, Arpc2, Ugt1a1, Rps15a, Perp, Prelid1,
Lgals3, Slc3a1, Igfbp5, Btnl5-ps, Cab39, Lamc2, Lamp2, Rpl35a, Csnk1a1, Comt, Rplp0, Apob, Cyp2j6, Lratd1, Igkv6-17, Pgm1, Wif1, Sc5d, Fbxl3, Lgals4, Slc10a2, Rpl9, Ighv1-39, Tmem117, Slc27a4,
Acta2, Npc1l1, Rps27a, Myl12b, Cyp3a11, Anxa4, Etv5, Dsp, Rpl4, Hpgd, Emp1, H2-K1, Sqor, Ivns1abp, Eif5, Gal3st2, Lap3, Epb41l4b, H2-Eb1, Taldo1, Eif3f, Gm10123, Cep85, Lamp1, Pmp22,
Igkv3-4, Sparc, Abcb1a, Gnai2, Rbm3, Cttn, Eif4g2, Gm1123, Slc26a2, Nudt4, Hnrnpa3, Arf6, Herpud1, Ppp2ca, Anxa2, Nos2, H3f3b, Sat1, Slc13a1, Ddx5, Rpl6, 2010106E10Rik, Clca4a

Set: CFTR Ileum Knockout GSE76095
Study: GSE76095
